Organism: Mus musculus
Source: Enrichr library Gene Perturbations from GEO
Set type: genes differentially expressed after knockdown, knockout, mutation or overexpression of the named gene
Resource: http://www.ncbi.nlm.nih.gov/geo/

Up-regulated or higher (361):
Hs3st5, Synm, Npc1, Sv2b, 2610005L07Rik, Sox8, Decr2, Bpnt1, Slc6a11, Ica1l, Prune2, Lsm11, Ppp1r3e, Pou4f1, Cgref1, Rgs17, Hyou1, Rims3, Paqr8, 9330159M07Rik, Abca8a, Alas2, Ankrd34b, Maoa, Klf11,
AI448005, Olig1, Glo1, Spaca1, B3galt6, Tmsb15l, Entpd4, Galnt13, Hmgcs2, Rgs4, Dnaaf10, B330016D10Rik, Grin3a, Ppargc1a, Chodl, C1qa, Pirt, Nsg2, Pcdh11x, Rsph9, Gpx3, Sv2c, Tfrc, Tafa1, Rbm45,
Mtrex, Me1, Drgx, D9Ertd292e, Brinp3, Airim, 2810408M09RIK, Cldn34c1, Ampd3, Hoxb6, Lmo3, Cuedc1, Prickle1, Ly86, Hnmt, Pcolce2, Oc90, Hp1bp3, Ddx3y, Vsnl1, Slc24a3, Sncg, Zfp619, Ccl9, Dppa5a,
Shc4, GM10047, B230325K18Rik, Timp3, Skap2, Pla2g7, Gabra3, C1qb, Atp6v1g2, Cfap144, Shroom2, Gm19345, Ydjc, Mcub, Arg2, Rims1, Spock1, Snapc1, 2310076G05Rik, Txnip, Zfp708, Slc16a7, Ckmt1, Amacr, Zc3h4,
Bend6, Thy1, Cntn6, Cend1, Coch, AU023617, Kcnk9, Gpc5, C030009O12Rik, Gjd2, Gprin3, Mir1931, Zfp874a, Frzb, Caln1, Hoxb3, Cldn25, Tmem38a, Sbsn, Lcmt2, Ppp1r3c, 1500015A07Rik, Galnt9, Vstm5, Fam199x,
Slc35a5, Aldh1a1, Slc6a20a, Gatm, Arl10, Nefh, Tmem117, Gfra1, Cyp4x1, Entpd2, Nek3, Rpgrip1, Tekt5, Capzb, Zic4, Adcy8, Gm5089, Ret, Mal2, Pde1c, D930028M14Rik, Fcgr3, Hoxc4, 2900019E01Rik, Penk,
Tspan17, Sostdc1, Gm14057, Dpp6, Rmst, Rps9, Kcnmb2, Ctsh, Chic1, C130081A10Rik, Fgf12, LOC100505027, Myo7a, Mbp, Prph, Cnp, 6820431F20Rik, Dgkk, Lbx1, Myrip, Mboat2, Ccn3, Igf1, Hoxb2, F630007L15Rik,
Gabrg1, Mia, Ooep, Tppp3, G530011O06Rik, Ppp1r14c, Arhgdig, Slc25a18, Slc41a2, Trpc5, Gm12371, Lgals7, Glrx, Ctse, Snhg14, Minar2, Thg1l, Stum, Amn, Eif2s3y, Acaa1b, Hoxa4, Cyb561, Fgd5, Avil,
Nefm, S100a16, Hoxa5, H4c2, Cdh6, Afg2b, Mmp9, Phox2b, Mgp, Plekhb1, Grm8, 4930481B07Rik, Kcnk1, Zfp33b, Lamp5, Lsamp, Prkce, Paip1, Hoxb5, Tspan4, Tcfl5, Ntrk1, Hoxd3, Galnt18, Ang,
Hoxc6, Cd83, Ppp1r1c, Cacng3, AI413582, Sult1a1, Bcan, Ptprr, Emc9, Hoxa2, Akr1b8, Lrrc3b, Cnmd, C1qc, Rab15, Endod1, Grm3, Inpp4b, Timp4, Mtmr7, Cd200, Grm5, Ldoc1, 2900097C17RIK, Rbms3,
Trhde, Samd12, Hopx, Resp18, Lrrc4b, Stx3, Aurkaip1, Necab1, 6530411M01Rik, Nefl, 5730409E04Rik, Scn9a, Grp, As3mt, Cdkn1b, Crabp1, Dubr, Hpca, AI835735, Ctxn2, Rab3b, C1ql3, Ablim3, Slc1a1, Chst8,
Gal, Rgs10, Mgat4c, Cck, Gabrb1, 2900005I04Rik, Rps4l, Stk32c, Fxyd7, Grik1, B130021B11Rik, Rnf41, Far2, Serpinb1b, S100pbp, Lgi2, Kcnj8, Slc1a6, Fmo1, Gng4, Zfp146, Hoxc5, Zmat4, A930006K02Rik, Nme6,
Pdlim2, Gabra5, Zswim7, Lrrn2, Serpine2, AU044157, Matk, C920006O11Rik, Xpr1, Dzip1, Dcbld2, Scn7a, Pcdh17, Cacna1c, Pak6, Uqcr10, Pnma2, Hmgcll1, Asic2, Bnc1, Klhl14, Slc18a3, H4c3, Hoxb5os, Kctd8, Lsm12,
Chchd10, Zfp626, Slc2a3, 3100003M19Rik, Akr1e1, Brinp1, Aqp4, Grem2, Slc12a5, 0710001D07Rik, Vwc2l, Sult4a1, Ssbp2, Sytl2, LOC552908, Fut9, Prss12, Rgs7bp, Rasgef1c, 2210411A11Rik, Alkbh6, Kcnab1, Camk2n1, Apoe, Fkbp1b,
Hoxb8, Fbp1, Ptpn3, Hepacam, Mab21l2, Hoxd1, AB124611, P2rx3, Cdc42ep2, 1700023H06Rik

Down-regulated or lower (237):
1200015M12Rik 1200016E24RIK 1500032P08Rik 1700048O20Rik 2610028L16Rik 2610202C22Rik 2810043O03Rik 2810408I11Rik 2900022M07Rik 3110045C21Rik 3930401B19Rik 4633401B06Rik 4732423E21Rik 4833414E09Rik 4833420G17Rik 4930480K23Rik 4930578G10Rik 5330431K02Rik 5830411K21RIK 5930430O07Rik 5930436O19Rik 6430537K16Rik 6720422M22Rik 8030445P17Rik 9030419F21Rik
9530029O12Rik 9930031P18Rik A130012E19Rik A430061O12Rik A430081F14RIK A430102J17Rik A430103D13Rik A730073F16RIK A930004J17Rik A930035E12RIK AA407175 AA415038 Adamtsl3 Adat2 Adm AI314760 AI503301 AI503316 AI506816 AI605517 AI646383 Aifm1 Aph1b Aph1c Arrdc3
Ascl1 Atm Atp23 Aurkb AW146154 B130040O20Rik B230214O09Rik B230354O11Rik B3glct B430007K19RIK B830007D08Rik BC023969 C030014I23Rik C130068B02Rik C430003N24Rik C430045I18Rik C79946 Ccl27al Ccl27b Ccne2 Cdc6 Celsr1 Cenpk Cep55 Chac2
Chrnd Clasp2 Clta Clybl Crlf2 Cxcl14 D10Bwg1070e D11Ertd80e D130009B15Rik D130023J23RIK D130062J21Rik D14Ertd725e D2Ertd93e D3Ertd34e D4Ertd298e D4Ertd76e D530037H12Rik D5Ertd798e D5Wsu152e D9Ertd306e Dancr Dbx1 Dct Defb11 Depdc1a
Dleu2 Dlx6os1 Dlx6os2 Dmrta1 Dmrta2 Dtl E030024N20Rik E230008O15Rik E330013P04Rik E330024J20Rik E430010N07Rik E430024C06RIK Ect2 Efhd2 Eme1 Epdr1 Fbxo5 Fn3krp Fv1 Fzd8 Gas5 Gm14022 Gm15527 GM19512 GM20034
GM20120 Gm20274 Gm2192 Gm2590 Gm2897 Gm3373 Gm3892 Gm3893 Gm4354 Gm4983 Gm9958 Gnb1 Gpr137c Gsta4 H2bc21 H3c14 Hba-a2 Hbb-bh1 Hbb-y Hddc3 Hemk1 Higd1c Hk2 Imp4 Insm1
Kbtbd11 L3hypdh Lhx8 LOC100503146 LOC100503214 LOC100503244 LOC548102 LOC552906 LOC553096 Lrif1 Lsm8 Mbnl3 Mex3b Mir99ahg Mki67 Mss51 Mxd3 Myh7 Ndel1 Neurog1 Neurog2 Nhlh1 Ninl Nlrx1 Pcdhb9
Peg12 Pisd Pisd-ps1 Pisd-ps3 Pnpt1 Pxylp1 Rab26os Rbm3 Robo2 Rps19-ps3 Rps25 Rsad1 Sall1 Scg5 Sdhaf4 Sertad4b Sfxn4 Sgo1 Shcbp1 Shisa2 Shisa4 Slc15a2 Slc25a31 Slfn9 Smc4
Snhg26 Snord47 Snord89 Sp8 Spag9 Spata31f1b Src Stk10 Supt16 Taf15 Tlr1 Tmem267 Tmem87a Tmod3 Trf Tsc22d1 Ube2t Vma22 Xist Xlr3b Xlr4c Zfand4 Zfp1006 Zfp119a Zfp14
Zfp229 Zfp317 Zfp429 Zfp458 Zfp600 Zfp729a Zfp758 Zfp949 Zfp979 Zfp982 Zgrf1 Zscan29

Gene list: Ndel1 KD mouse GSE35366 sample 1614
Study: GSE35366
